# flecainide-2557

Organism: Homo sapiens
Source: Harmonizome dataset CMAP Signatures of Differentially Expressed Genes for Small Molecules
Set type: small molecule perturbation
Association: gene-small molecule associations by differential expression of gene following small molecule perturbation
Measurement: gene expression by microarray

Increased expression (100):
EMP1, CPLANE1, SNCA, GRHL2, UBOX5, RTEL1, TAGLN3, ALDOB, NFKBIB, EMILIN2, TNKS, JHY, RGS10, MPDZ, CDKN1C, PDE10A, DAB2, PRSS21, CDC42EP4, HOMER3, HIF1AN, CRTC1, MYOZ2, ABI3BP, ID4,
DYNC2H1, RPL13, RRAGB, AHCYL2, MRC2, DNAJC28, CSNK1E, NUMA1, SPTLC3, ZFYVE9, TSKU, FADS3, CSN3, CYP2A7, EDNRA, MYOF, RRP12, CDH2, KSR1, CLEC2D, MFAP3L, ALDH1B1, YOD1, POLR3F, PLP1,
ENPP4, AQP3, PDE4DIP, USP6NL, HOXA10, DNAJB12, CADM4, COL9A3, SMAD5-AS1, GMPR, STOML1, KPLCE, RASGRP2, NR1H3, SLC11A1, ATP9B, ANO2, LARP7, SLC39A9, ZNF155, CYP2B7P, PFKFB4, GK3, SHB, CLCN4,
SLITRK5, CCL27, SLC35F6, PKP4, NR5A2, TBC1D8, NR2F2, A2M, SRC, GPD2, NECTIN2, LTB4R, HPSE, NPY6RP, THSD7A, PLSCR3, ICAM1, ESR1, POFUT1, PPP4R4, LILRA6, LRCH4, MEGF8, PRUNE2, KMT2A

Decreased expression (98):
- CERT1 (ceramide transporter 1)
- TNFRSF8 (TNF receptor superfamily member 8)
- FAM13C (family with sequence similarity 13 member C)
- NACA2 (nascent polypeptide associated complex subunit alpha 2)
- ASH1L (ASH1 like histone lysine methyltransferase)
- PLEKHG6 (pleckstrin homology and RhoGEF domain containing G6)
- ME3 (malic enzyme 3)
- GRPR (gastrin releasing peptide receptor)
- HSPA2 (heat shock protein family A (Hsp70) member 2)
- RPP38 (ribonuclease P/MRP subunit p38)
- CLEC4A (C-type lectin domain family 4 member A)
- DNAH17 (dynein axonemal heavy chain 17)
- CDH10 (cadherin 10)
- BCAR3 (BCAR3 adaptor protein, NSP family member)
- FBXO40 (F-box protein 40)
- FMOD (fibromodulin)
- CXCL2 (C-X-C motif chemokine ligand 2)
- C14orf93 (chromosome 14 open reading frame 93)
- STEAP1 (STEAP family member 1)
- NPFFR1 (neuropeptide FF receptor 1)
- CBX8 (chromobox 8)
- LAX1 (lymphocyte transmembrane adaptor 1)
- H2AC14 (H2A clustered histone 14)
- VWA1 (von Willebrand factor A domain containing 1)
- TRPV1 (transient receptor potential cation channel subfamily V member 1)
- PWAR5 (Prader Willi/Angelman region RNA 5)
- OR7E47P (olfactory receptor family 7 subfamily E member 47 pseudogene)
- PRR7 (proline rich 7, synaptic)
- PROCR (protein C receptor)
- DOC2A (double C2 domain alpha)
- HAAO (3-hydroxyanthranilate 3,4-dioxygenase)
- H3C2 (H3 clustered histone 2)
- CHST4 (carbohydrate sulfotransferase 4)
- TMBIM1 (transmembrane BAX inhibitor motif containing 1)
- CHMP7 (charged multivesicular body protein 7)
- AP5S1 (adaptor related protein complex 5 subunit sigma 1)
- SLC9A3 (solute carrier family 9 member A3)
- PRR14L (proline rich 14 like)
- ZNF813 (zinc finger protein 813)
- CYP27B1 (cytochrome P450 family 27 subfamily B member 1)
- CD79A (CD79a molecule)
- ELOA2 (elongin A2)
- PDLIM1 (PDZ and LIM domain 1)
- CCT6B (chaperonin containing TCP1 subunit 6B)
- FURIN (furin, paired basic amino acid cleaving enzyme)
- DOK3 (docking protein 3)
- ZFYVE16 (zinc finger FYVE-type containing 16)
- RNF122 (ring finger protein 122)
- BMP15 (bone morphogenetic protein 15)
- NOL10 (nucleolar protein 10)
- HAMP (hepcidin antimicrobial peptide)
- CNKSR2 (connector enhancer of kinase suppressor of Ras 2)
- NT5E (5'-nucleotidase ecto)
- H1-6 (H1.6 linker histone, cluster member)
- FGF23 (fibroblast growth factor 23)
- TPM3 (tropomyosin 3)
- NINJ2 (ninjurin 2)
- HRH2 (histamine receptor H2)
- SERPINI2 (serpin family I member 2)
- TAS2R10 (taste 2 receptor member 10)
- PBOV1 (prostate and breast cancer overexpressed 1)
- HOXC8 (homeobox C8)
- GSTT1 (glutathione S-transferase theta 1)
- IGKV3-20 (immunoglobulin kappa variable 3-20)
- ZBTB25 (zinc finger and BTB domain containing 25)
- GNG3 (G protein subunit gamma 3)
- SCAMP5 (secretory carrier membrane protein 5)
- GABRB2 (gamma-aminobutyric acid type A receptor subunit beta2)
- SLC12A2 (solute carrier family 12 member 2)
- CRYGC (crystallin gamma C)
- EMSY (EMSY transcriptional repressor, BRCA2 interacting)
- IL12RB1 (interleukin 12 receptor subunit beta 1)
- AIRE (autoimmune regulator)
- FLT4 (fms related receptor tyrosine kinase 4)
- ADGB (androglobin)
- ABCC2 (ATP binding cassette subfamily C member 2)
- S100A12 (S100 calcium binding protein A12)
- CBLIF (cobalamin binding intrinsic factor)
- H2AC13 (H2A clustered histone 13)
- PTGIR (prostaglandin I2 receptor)
- SPACA9 (sperm acrosome associated 9)
- SYTL2 (synaptotagmin like 2)
- PKIG (cAMP-dependent protein kinase inhibitor gamma)
- PCBP4 (poly(rC) binding protein 4)
- ANKRD2 (ankyrin repeat domain 2)
- C22orf46P (chromosome 22 open reading frame 46, pseudogene)
- GPR68 (G protein-coupled receptor 68)
- CRISPLD2 (cysteine rich secretory protein LCCL domain containing 2)
- IL1RAPL2 (interleukin 1 receptor accessory protein like 2)
- SH2D4A (SH2 domain containing 4A)
- SLC26A4 (solute carrier family 26 member 4)
- CFAP45 (cilia and flagella associated protein 45)
- APH1B (aph-1B gamma-secretase subunit)
- USB1 (U6 snRNA biogenesis phosphodiesterase 1)
- BHLHE41 (basic helix-loop-helix family member e41)
- SPAG1 (sperm associated antigen 1)
- ERN2 (endoplasmic reticulum to nucleus signaling 2)
- GTF2A1 (general transcription factor IIA subunit 1)
